Organism: Homo sapiens
Source: Harmonizome dataset LINCS L1000 CMAP Signatures of Differentially Expressed Genes for Small Molecules
Set type: small molecule perturbation
Association: gene-small molecule associations by differential expression of gene following small molecule perturbation
Measurement: gene expression by L1000 assay

Increased expression (143):
- TFF1 (trefoil factor 1)
- EPRS1 (glutamyl-prolyl-tRNA synthetase 1)
- INHBE (inhibin subunit beta E)
- NFIL3 (nuclear factor, interleukin 3 regulated)
- HYOU1 (hypoxia up-regulated 1)
- CARS1 (cysteinyl-tRNA synthetase 1)
- CHAC1 (ChaC glutathione specific gamma-glutamylcyclotransferase 1)
- MAP1B (microtubule associated protein 1B)
- WARS1 (tryptophanyl-tRNA synthetase 1)
- YARS1 (tyrosyl-tRNA synthetase 1)
- HMGCS1 (3-hydroxy-3-methylglutaryl-CoA synthase 1)
- CST3 (cystatin C)
- LDLR (low density lipoprotein receptor)
- CCNB1IP1 (cyclin B1 interacting protein 1)
- GOT1 (glutamic-oxaloacetic transaminase 1)
- CTH (cystathionine gamma-lyase)
- DDIT3 (DNA damage inducible transcript 3)
- SLC38A1 (solute carrier family 38 member 1)
- SLC7A11 (solute carrier family 7 member 11)
- INHBA (inhibin subunit beta A)
- CEBPB (CCAAT enhancer binding protein beta)
- FDFT1 (farnesyl-diphosphate farnesyltransferase 1)
- IFRD1 (interferon related developmental regulator 1)
- ASS1 (argininosuccinate synthase 1)
- TES (testin LIM domain protein)
- CEMIP (cell migration inducing hyaluronidase 1)
- CYP51A1 (cytochrome P450 family 51 subfamily A member 1)
- CSTA (cystatin A)
- H2AC6 (H2A clustered histone 6)
- TIMP1 (TIMP metallopeptidase inhibitor 1)
- GFPT1 (glutamine--fructose-6-phosphate transaminase 1)
- CD36 (CD36 molecule (CD36 blood group))
- AREG (amphiregulin)
- GARS1 (glycyl-tRNA synthetase 1)
- FDPS (farnesyl diphosphate synthase)
- SLC3A2 (solute carrier family 3 member 2)
- HMOX1 (heme oxygenase 1)
- VGLL4 (vestigial like family member 4)
- KRT15 (keratin 15)
- XBP1 (X-box binding protein 1)
- CD99 (CD99 molecule (Xg blood group))
- SARS1 (seryl-tRNA synthetase 1)
- CEACAM5 (CEA cell adhesion molecule 5)
- SLC39A14 (solute carrier family 39 member 14)
- SERPINA3 (serpin family A member 3)
- SESN1 (sestrin 1)
- MSMO1 (methylsterol monooxygenase 1)
- KLF6 (KLF transcription factor 6)
- HSPA13 (heat shock protein family A (Hsp70) member 13)
- SLC1A5 (solute carrier family 1 member 5)
- SERPINA1 (serpin family A member 1)
- DNAJC12 (DnaJ heat shock protein family (Hsp40) member C12)
- HMGCR (3-hydroxy-3-methylglutaryl-CoA reductase)
- LPIN1 (lipin 1)
- DHCR7 (7-dehydrocholesterol reductase)
- ROBO1 (roundabout guidance receptor 1)
- FADS1 (fatty acid desaturase 1)
- INSIG1 (insulin induced gene 1)
- PSAP (prosaposin)
- SQLE (squalene epoxidase)
- SCRG1 (stimulator of chondrogenesis 1)
- MAP7 (microtubule associated protein 7)
- PPIB (peptidylprolyl isomerase B)
- MTHFD2 (methylenetetrahydrofolate dehydrogenase (NADP+ dependent) 2, methenyltetrahydrofolate cyclohydrolase)
- BTG1 (BTG anti-proliferation factor 1)
- GLUL (glutamate-ammonia ligase)
- ARID5B (AT-rich interaction domain 5B)
- EIF4EBP1 (eukaryotic translation initiation factor 4E binding protein 1)
- PDCD4 (programmed cell death 4)
- VEGFA (vascular endothelial growth factor A)
- ASNS (asparagine synthetase (glutamine-hydrolyzing))
- CBS (cystathionine beta-synthase)
- PNRC1 (proline rich nuclear receptor coactivator 1)
- IDI1 (isopentenyl-diphosphate delta isomerase 1)
- NUPR1 (nuclear protein 1, transcriptional regulator)
- 1060P11.3
- SREBF2 (sterol regulatory element binding transcription factor 2)
- SYNE3 (spectrin repeat containing nuclear envelope family member 3)
- NSDHL (NAD(P) dependent 3-beta-hydroxysteroid dehydrogenase NSDHL)
- SLC38A2 (solute carrier family 38 member 2)
- THBS2 (thrombospondin 2)
- SNHG32 (small nucleolar RNA host gene 32)
- TRIB3 (tribbles pseudokinase 3)
- CCPG1 (cell cycle progression 1)
- AMIGO2 (adhesion molecule with Ig like domain 2)
- IGHM (immunoglobulin heavy constant mu)
- WIPI1 (WD repeat domain, phosphoinositide interacting 1)
- HERPUD1 (homocysteine inducible ER protein with ubiquitin like domain 1)
- MARS1 (methionyl-tRNA synthetase 1)
- PSPH (phosphoserine phosphatase)
- ATF3 (activating transcription factor 3)
- SGCE (sarcoglycan epsilon)
- PCK2 (phosphoenolpyruvate carboxykinase 2, mitochondrial)
- XPOT (exportin for tRNA)
- CDKN1A (cyclin dependent kinase inhibitor 1A)
- DNAJB9 (DnaJ heat shock protein family (Hsp40) member B9)
- SLC7A5 (solute carrier family 7 member 5)
- PSAT1 (phosphoserine aminotransferase 1)
- DDIT4 (DNA damage inducible transcript 4)
- GRB10 (growth factor receptor bound protein 10)
- AARS1 (alanyl-tRNA synthetase 1)
- CLIC4 (CLIC family member 4)
- AZGP1 (alpha-2-glycoprotein 1, zinc-binding)
- IGKC (immunoglobulin kappa constant)
- CD163 (CD163 molecule)
- ABAT (4-aminobutyrate aminotransferase)
- ARHGEF2 (Rho/Rac guanine nucleotide exchange factor 2)
- VCAN (versican)
- CEACAM6 (CEA cell adhesion molecule 6)
- SC5D (sterol-C5-desaturase)
- CEBPG (CCAAT enhancer binding protein gamma)
- RSL24D1 (ribosomal L24 domain containing 1)
- ACAT2 (acetyl-CoA acetyltransferase 2)
- NIBAN1 (niban apoptosis regulator 1)
- JUN (Jun proto-oncogene, AP-1 transcription factor subunit)
- IARS1 (isoleucyl-tRNA synthetase 1)
- SEL1L (SEL1L adaptor subunit of SYVN1 ubiquitin ligase)
- DEPP1 (DEPP autophagy regulator 1)
- TARS1 (threonyl-tRNA synthetase 1)
- DDC (dopa decarboxylase)
- DSP (desmoplakin)
- TXNIP (thioredoxin interacting protein)
- YBX3 (Y-box binding protein 3)
- SULF1 (sulfatase 1)
- MTSS1 (MTSS I-BAR domain containing 1)
- TSC22D1 (TSC22 domain family member 1)
- TNFAIP6 (TNF alpha induced protein 6)
- STC2 (stanniocalcin 2)
- CCNG2 (cyclin G2)
- H1-0 (H1.0 linker histone)
- NNMT (nicotinamide N-methyltransferase)
- EIF5 (eukaryotic translation initiation factor 5)
- KLF9 (KLF transcription factor 9)
- SCGB2A2 (secretoglobin family 2A member 2)
- PHGDH (phosphoglycerate dehydrogenase)
- TSC22D3 (TSC22 domain family member 3)
- SLC1A4 (solute carrier family 1 member 4)
- SHMT2 (serine hydroxymethyltransferase 2)
- SLC2A6 (solute carrier family 2 member 6)
- ATF4 (activating transcription factor 4)
- SCD (stearoyl-CoA desaturase)
- FARP1 (FERM, ARH/RhoGEF and pleckstrin domain protein 1)
- SLC25A14 (solute carrier family 25 member 14)

Decreased expression (58):
- ASPM (assembly factor for spindle microtubules)
- ASRGL1 (asparaginase and isoaspartyl peptidase 1)
- CCDC86 (coiled-coil domain containing 86)
- CCND1 (cyclin D1)
- CCNE1 (cyclin E1)
- CCNE2 (cyclin E2)
- CD74 (CD74 molecule)
- CDC25A (cell division cycle 25A)
- CDC7 (cell division cycle 7)
- CDK5R1 (cyclin dependent kinase 5 regulatory subunit 1)
- DNAJA1 (DnaJ heat shock protein family (Hsp40) member A1)
- DNAJB1 (DnaJ heat shock protein family (Hsp40) member B1)
- DONSON (DNA replication fork stabilization factor DONSON)
- DTL (denticleless E3 ubiquitin protein ligase adapter)
- FASTKD5 (FASTK mitochondrial RNA regulator 5)
- FEN1 (flap structure-specific endonuclease 1)
- GABBR2 (gamma-aminobutyric acid type B receptor subunit 2)
- GINS1 (GINS complex subunit 1)
- GLIPR1 (GLI pathogenesis related 1)
- GTSE1 (G2 and S-phase expressed 1)
- HLA-DPA1 (major histocompatibility complex, class II, DP alpha 1)
- HSP90AA1 (heat shock protein 90 alpha family class A member 1)
- IFI27 (interferon alpha inducible protein 27)
- IFI44L (interferon induced protein 44 like)
- IFI6 (interferon alpha inducible protein 6)
- IFIT1 (interferon induced protein with tetratricopeptide repeats 1)
- IGFBP7 (insulin like growth factor binding protein 7)
- JMJD6 (jumonji domain containing 6, arginine demethylase and lysine hydroxylase)
- KIF14 (kinesin family member 14)
- LAPTM5 (lysosomal protein transmembrane 5)
- LDHB (lactate dehydrogenase B)
- MBP (myelin basic protein)
- MCM10 (minichromosome maintenance 10 replication initiation factor)
- MCM4 (minichromosome maintenance complex component 4)
- MCM5 (minichromosome maintenance complex component 5)
- MECOM (MDS1 and EVI1 complex locus)
- MSH6 (mutS homolog 6)
- MYBL1 (MYB proto-oncogene like 1)
- NOP56 (NOP56 ribonucleoprotein)
- PBK (PDZ binding kinase)
- PCDH7 (protocadherin 7)
- PLS3 (plastin 3)
- PNMA8A (PNMA family member 8A)
- PNP (purine nucleoside phosphorylase)
- PODXL (podocalyxin like)
- POLR2L (RNA polymerase II, I and III subunit L)
- RRM2 (ribonucleotide reductase regulatory subunit M2)
- SERPINB9 (serpin family B member 9)
- SHCBP1 (SHC binding and spindle associated 1)
- SLBP (stem-loop histone mRNA binding protein)
- SPINK2 (serine peptidase inhibitor Kazal type 2)
- SRRM1 (serine and arginine repetitive matrix 1)
- SUV39H1 (SUV39H1 histone lysine methyltransferase)
- TACC3 (transforming acidic coiled-coil containing protein 3)
- TCEAL9 (transcription elongation factor A like 9)
- TRIB2 (tribbles pseudokinase 2)
- TUBA4A (tubulin alpha 4a)
- ZBTB1 (zinc finger and BTB domain containing 1)

Gene set: BRD-K64642496_-666_VCAP_6.0_h_40.0_um
